# Fedratinib (hydrochloride hydrate)_NCI-H2030

Organism: Homo sapiens
Source: Harmonizome dataset Tahoe Therapeutics Tahoe 100M Perturbation Atlas
Set type: drug perturbation
Association: gene-drug perturbation associations by differential expression of gene following drug perturbation
Measurement: gene expression by RNA-seq

Fedratinib (hydrochloride hydrate) perturbation in NCI-H2030 cell line (Tahoe Therapeutics)

Increased expression (100):
- ACTG1 (actin gamma 1)
- HSP90AB1 (heat shock protein 90 alpha family class B member 1)
- TPM3 (tropomyosin 3)
- NPM1 (nucleophosmin 1)
- PPP3CA (protein phosphatase 3 catalytic subunit alpha)
- PABPC1 (poly(A) binding protein cytoplasmic 1)
- RPS4Y1 (ribosomal protein S4 Y-linked 1)
- WDR43 (WD repeat domain 43)
- HSP90B1 (heat shock protein 90 beta family member 1)
- CCNL1 (cyclin L1)
- ZFAND3 (zinc finger AN1-type containing 3)
- SDC4 (syndecan 4)
- PCBP2 (poly(rC) binding protein 2)
- KHDC4 (KH domain containing 4, pre-mRNA splicing factor)
- ERO1A (endoplasmic reticulum oxidoreductase 1 alpha)
- EEF2 (eukaryotic translation elongation factor 2)
- HNRNPA1 (heterogeneous nuclear ribonucleoprotein A1)
- RBM25 (RNA binding motif protein 25)
- RTN4 (reticulon 4)
- WAC (WW domain containing adaptor with coiled-coil)
- PLOD2 (procollagen-lysine,2-oxoglutarate 5-dioxygenase 2)
- YME1L1 (YME1 like 1 ATPase)
- PPP1R15A (protein phosphatase 1 regulatory subunit 15A)
- APLP2 (amyloid beta precursor like protein 2)
- FXR1 (FMR1 autosomal homolog 1)
- NUP58 (nucleoporin 58)
- SLC2A3 (solute carrier family 2 member 3)
- TPD52 (tumor protein D52)
- EIF4A1 (eukaryotic translation initiation factor 4A1)
- USP3 (ubiquitin specific peptidase 3)
- APP (amyloid beta precursor protein)
- EEF1A1 (eukaryotic translation elongation factor 1 alpha 1)
- RBM39 (RNA binding motif protein 39)
- DNAJC5 (DnaJ heat shock protein family (Hsp40) member C5)
- MAP1LC3B (microtubule associated protein 1 light chain 3 beta)
- HSPA5 (heat shock protein family A (Hsp70) member 5)
- POTEF (POTE ankyrin domain family member F)
- PUM2 (pumilio RNA binding family member 2)
- P4HB (prolyl 4-hydroxylase subunit beta)
- MATR3 (matrin 3)
- BCLAF1 (BCL2 associated transcription factor 1)
- ADAM17 (ADAM metallopeptidase domain 17)
- UBR5 (ubiquitin protein ligase E3 component n-recognin 5)
- COPA (coat protein complex I subunit alpha)
- CNOT1 (CCR4-NOT transcription complex subunit 1)
- CTNNA1 (catenin alpha 1)
- EIF4A2 (eukaryotic translation initiation factor 4A2)
- BNIP3L (BCL2 interacting protein 3 like)
- RBPJ (recombination signal binding protein for immunoglobulin kappa J region)
- PPP2R2A (protein phosphatase 2 regulatory subunit Balpha)
- ZNF292 (zinc finger protein 292)
- ANXA1 (annexin A1)
- EIF4A3 (eukaryotic translation initiation factor 4A3)
- HNRNPM (heterogeneous nuclear ribonucleoprotein M)
- SYNCRIP (synaptotagmin binding cytoplasmic RNA interacting protein)
- MYL6 (myosin light chain 6)
- RPL7 (ribosomal protein L7)
- TFG (trafficking from ER to golgi regulator)
- HSPA9 (heat shock protein family A (Hsp70) member 9)
- EIF3A (eukaryotic translation initiation factor 3 subunit A)
- SF3B1 (splicing factor 3b subunit 1)
- ADAM9 (ADAM metallopeptidase domain 9)
- YTHDC1 (YTH N6-methyladenosine RNA binding protein C1)
- UBE2D3 (ubiquitin conjugating enzyme E2 D3)
- RLF (RLF zinc finger)
- GOLT1B (golgi transport 1B)
- RAB6A (RAB6A, member RAS oncogene family)
- BTAF1 (B-TFIID TATA-box binding protein associated factor 1)
- CDC73 (cell division cycle 73)
- HNRNPC (heterogeneous nuclear ribonucleoprotein C)
- MLLT10 (MLLT10 histone lysine methyltransferase DOT1L cofactor)
- PUM1 (pumilio RNA binding family member 1)
- PDIA6 (protein disulfide isomerase family A member 6)
- NOP58 (NOP58 ribonucleoprotein)
- GOLGA4 (golgin A4)
- FAM168A (family with sequence similarity 168 member A)
- KMT2E (lysine methyltransferase 2E (inactive))
- CSDE1 (cold shock domain containing E1)
- TM4SF1 (transmembrane 4 L six family member 1)
- NUP153 (nucleoporin 153)
- RAB18 (RAB18, member RAS oncogene family)
- RSRC2 (arginine and serine rich coiled-coil 2)
- BRD2 (bromodomain containing 2)
- SCAF4 (SR-related CTD associated factor 4)
- CASC3 (CASC3 exon junction complex subunit)
- MCL1 (MCL1 apoptosis regulator, BCL2 family member)
- VEZT (vezatin, adherens junctions transmembrane protein)
- COG5 (component of oligomeric golgi complex 5)
- AFTPH (aftiphilin)
- SUPT5H (SPT5 homolog, DSIF elongation factor subunit)
- SF3B2 (splicing factor 3b subunit 2)
- SFTPA2 (surfactant protein A2)
- HMGCS1 (3-hydroxy-3-methylglutaryl-CoA synthase 1)
- HNRNPA3 (heterogeneous nuclear ribonucleoprotein A3)
- PPME1 (protein phosphatase methylesterase 1)
- GLS2 (glutaminase 2)
- PSMC6 (proteasome 26S subunit, ATPase 6)
- IST1 (IST1 factor associated with ESCRT-III)
- CCNY (cyclin Y)
- HNRNPH3 (heterogeneous nuclear ribonucleoprotein H3)

Decreased expression (100):
PDE4D, PM20D1, ROBO2, GRAMD1B, THSD4, MT2A, TMSB10, PITPNC1, BICC1, SVIL, CMIP, VIM, KYNU, OSMR, BASP1, GAPDH, SLC38A2, MAML3, IGF2, TTC28, DOCK4, WWOX, EFNA5, GLIS3, RAD51B,
NNMT, DST, CYP1B1, FTH1, SHANK2, SMOC1, PTPRM, CSGALNACT1, NEGR1, IGFBP3, SPIDR, FNDC3B, SEMA3A, RPLP1, MAP3K20, TFPI, VPS13B, MTHFD1L, TPM4, IMMP2L, DOCK5, NTN4, AKAP12, RSPO3, ZBTB20,
FGB, RPS19, HDAC9, EGR1, COXFA4L3, FAM107B, UTRN, RNF213, EHBP1, CYP24A1, RPL19, SIPA1L1, EIF4G3, BIRC3, RPL23, NF1, LPP, ARHGAP26, NCOA7, RPL35A, TBC1D5, AK1, TBC1D8, ATXN1, EGFR,
ITGA2, IGF1R, BABAM2, NHSL1, AGAP1, RAB31, SLC35F3, SYNE2, BMP5, ASAP1, PDE8A, KCNQ5, RPS8, SRGAP1, NHS, FHIT, NAALADL2, MAP3K5, AHR, RPS25, PDE10A, PHLDB2, CUX1, PRKN, ZFHX3
